# Pogz (DataSet_11_188)

Organism: Mus musculus
Source: KnockTF
Method: differential expression after knockdown or knockout of a transcription factor or cofactor; direction is not given

Most changed genes, in the source's order (500):
Trap1a, Aldoart1, Ankrd69, Ppp1r2-ps7, Gykl1, Ccdc70, Cdkn2a, Vmn1r29, Egfl8, Kcnh7, Rgr, Gadl1, Or51e1, Hmx1, Capza3, Ablim3, Ampd1, 4933407G14Rik, Nrbp2, En2, Rbmxl2, Tie1, Adh6-ps1, Gm527, Mkrn3,
Prl8a6, Gcm1, Cdh18, Tsnaxip1, Slc27a3, Lmod2, Acnat2, Gm5485, Fbxw18, Kcne2, Spmip5, Slc25a31, Fgf20, Gm4371, Or6e1, 1700110I01Rik, Pax6os1, Tram1l1, Fez1, Tssk2, Chrm4, Tdpoz1, Lrcol1, Fmr1nb, Rgs13,
Rhox9, Sprr1b, Vmn1r49, Tdrd12, Stk33, Frmd3, 4930412C18Rik, Mab21l3, F12, Nhlh2, Tll2, BC048671, 4930412B13Rik, Megf10, Lman1l, Six3os1, 4930568G15Rik, Fendrr, Fgf21, Rax, 2810049E08Rik, Tyms-ps, Sprr2h, BC030500, Scp2d1,
Tm9sf1, Fgf2, Rnf183, Arrdc5, Agtr1b, Foxl2os, Usp9y, U90926, Lhcgr, Garnl3, Porcn, Cst6, Cbln1os, Sprr2i, Adad1, Tagln, Lmod3, Ms4a13, Slit3, Or55b4, Nt5c1b, 4833428L15Rik, Ccr3, Psg18, Bmx,
Nxph2, Mst1r, Nat1, Lgalsl2, 4933429O19Rik, Iqcg, Prss52, Ttc23l, D930020B18Rik, Fam236c, Muc15, Cib3, Calcoco2, 4931406H21Rik, Vmn1r14, Fam89a, Rnft2, Wnt10b, Spata18, Rtn4r, Sdcbp2, Calcr, Ccl7, Colgalt2, Crygn,
Tex16, Jakmip3, Proca1, Lrrc38, Cgref1, Map2, Orm3, Ushbp1, Akr1c14, Or52n4, Galntl5, Tmed11, Kcnj12, Ssc5d, Ncmap, AI661453, Olfml1, Trim63, Trim54, 4930413E15Rik, Prp2, Lrit2, Kcnk15, D7Ertd443e, Best2,
9230112J17Rik, Fam227a, Pcdhb12, Kcnh8, Pou4f3, Kcnt2, Stac2, 4930555B11Rik, Odf4, Smlr1, Cyct, 1810008I18Rik, Klk1b3, Rundc3b, Wnt16, Hoxa7, Actr3b, Spag17, Abca16, B3gat2, 8430436N08Rik, Nxf7, Gpx8, Clca2, Myog,
Bpifb9b, 4930431F12Rik, Rpl3l, 4933440J02Rik, Nutm1, S100a14, Mnd1, 4933406C10Rik, P4htm, Inhbc, Sh2d1a, Mnx1, Cckar, Dmrtb1, Gstt3, Lpo, Kcnmb4, Spock1, Zfy2, Tmc2, C630043F03Rik, Gdf5, Gipc3, Izumo3, Rnase1,
Glra3, Baat, Cttnbp2, Gsc, Morn3, Cyp2r1, Mucl1, Chst9, Ak7, Fam169b, 1700111N16Rik, Iqcf1, Slc13a1, Grp, Cyp4f13, Csn1s2b, 2310069B03Rik, Cxcl17, Serpina3i, Spmap2, Tescl, Tc2n, 2310034G01Rik, 4930402F11Rik, Scgb1b2,
Chsy3, Muc5b, 4933416E03Rik, Abhd3, Wfdc18, Stx19, Muc1, Plch2, Ffar4, Hoxc13, Spem1, Chct1, Gpx6, Klra1, Gm7854, Bmp10, Bpifb3, Krtap4-2, 1700011B04Rik, Ugt3a2, Ccl12, Madcam1, Map3k12, Gsdmcl1, Prom2,
Wdr27, Fancd2os, Etv2, Gbx2, Barhl2, Scg2, Evc2, Npy2r, Lingo2, Siglecl2, Ttc29, Rpl39l, Fam163b, Slc5a8, Xkr6, Fbxl21, 4933402N03Rik, Fut2, Rhod, Adig, Itgbl1, Ripply2, Zfp474, Tex22, 4930425O10Rik,
Cd96, Map3k8, Capn11, Hsd3b1, Procr, Asic1, Mmp11, 4930449E01Rik, 3110009F21Rik, Cldn7, Lingo3, Oprd1, Cyp2b19, Krt23, Cypt12, Pom121l2, Zbtb38, Krt28, Cyp3a16, Il24, Rag2, 4930529K09Rik, Cdh20, S100a3, Zscan18,
4930455C13Rik, Ces1f, Chgb, Ryr2, BC024139, Drc12, Moxd2, Bfsp1, Fbxw24, 4930433N12Rik, Csn1s1, Oas1h, Sox14, Ccdc166, Krtap3-1, Tmprss15, Serpina5, Cpb1, Psmb11, Fabp2, Dlgap2, Fcer1a, Cmtm2b, 4933412O06Rik, A930003A15Rik,
Spmip3, Qrich2, Cd40lg, Usp44, Optc, Spmip9, 1700020L24Rik, Eras, A330023F24Rik, Adam18, Rsad2, Wasf1, Spata16, Twist1, 1700027J07Rik, Defb1, Stox1, Ly6i, Tmprss3, Matcap1, Or13c7c, Tnxb, Rasl10b, Grin2c, Foxl1,
Pcdh12, Lect2, Cfd, Fgf6, Tektl1, Pcdhb6, Ap1m2, Wnt1, Tcfl5, Klk10, Fshb, Ifi44l, Mug1, Nlrp4e, Fabp9, Plscr4, 4930519D14Rik, Klra7, Npas2, Fam217a, Zfp94, Cpa2, Synpr, Wfikkn1, Spink5,
Ephx4, 1700071K01Rik, Serpinb6e, Krt27, Lpar3, Dcaf12l1, Lrguk, 4931431B13Rik, Fbxw21, Pou2af2, Tll1, 2310016D03Rik, Myh4, Ntng2, 5730412P04Rik, Zfr2, 2010106E10Rik, Adh6a, Lims2, Gpc2, Kif26b, Ccdc160, Hsd3b5, Pcdh11x, Dydc1,
Kcne4, Serpina12, Riiad1, Prl8a9, Cst5, Krtap6-3, Slc15a5, Otx1, Erbb4, Agtr2, 4933438B17Rik, Slc26a7, Krtap21-1, Sertad4b, Tmem67, Krtap15-1, Snta1, Ces1e, Nr0b1, Retnla, Hs6st3, Foxn4, Mrgprh, Ankrd1, Rhbdl3,
Gabrq, Ctsq, Prl3b1, 4930419G24Rik, Kif5c, Rgma, Tmprss11e, Zp3, Hoxb9, Adcyap1r1, 5730409E04Rik, Prss21, Ppp2r3d, Pigb, Lin7a, Omt2a, Il13, Vmn1r56, Lama1, 4933421O10Rik, Efcab9, Mpz, Sprr2k, Scml2, Celf4,
Ptger1, Tnc, Il1f10, Vnn1, Gdpd5, Agt, Fmo4, Krtap4-1, 2810429I04Rik, Tspan1, Ctrc, Gm19277, AA414768, 2810032G03Rik, 1700065D16Rik, Obp2a, Syt5, Glt6d2, Cdx4, Il17b, Cst13, Dync1i1, Rorb, Ccdc88b, Tex38,
Bpifa5, Cdh9, Timm8a2, Tuba3b, Ppp1r17, Apol7a, Zbbx, Spaca1, Pdyn, Ppp1r3f, Abo, Tbx22, E330017L17Rik, Adcy10, Cnga1, Tmie, Cd79a, Acsbg2, Rdh16, Kl, Exoc3l4, Dner, Asb12, 1110046J04Rik, Slco5a1
